Organism: Homo sapiens
Source: Harmonizome dataset LINCS L1000 CMAP Chemical Perturbation Consensus Signatures
Set type: small molecule perturbation
Association: gene-small molecule associations by differential expression of gene following small molecule perturbation
Measurement: gene expression by L1000 assay

Increased expression (220):
SPARCL1, ZC4H2, GKN1, LIPF, GAST, KRT34, DNAJC22, SLC6A7, NIP7, H2AZ2, CEND1, RFC2, EMILIN2, CA5A, PGC, DIRAS2, COMMD3, TGM4, PDE11A, NME6, WNT16, ATP4A, LGI1, HOXA7, CBLIF,
OARD1, NUPR1, EMC6, PTPRCAP, GZMM, AMELY, TWF2, ATF3, COLGALT2, RIPOR1, LYZ, CLDN18, FGF14, LGI2, PLEKHO1, ADRA2B, CALML5, CORO2A, FAM76A, PMM2, PDE4C, XRCC2, TAPT1, PDE1B, SNRPN,
MRTO4, ANTKMT, ATP1A2, CHRNB1, HOXA4, KDM6B, SLC13A2, ZKSCAN1, ALX4, CCDC134, CXXC4, PRR34, RSL1D1, OXSR1, METRN, MRPS10, SMYD3, LIAS, S100A7, GCK, ZMAT4, RORC, SLC50A1, MRPS18A, RPAIN,
ATRAID, CXCR5, PAK6, RLBP1, GFAP, TRDMT1, KRT33A, PTPRG, KLHL1, EIF3I, GPR31, LRIG2, FST, NT5C, TBC1D9, FABP7, IDI2-AS1, CHST11, KRT75, CIAO2B, PRR15L, DIS3, UCN, ANKRD1, KCNG1,
POLR2J2, CD5, MUC6, EYA4, ADM2, TTYH1, LTB, TAF1B, ARHGEF28, PRLH, DCAF16, AZGP1, HOXA2, KLHDC2, CNNM1, PAGE1, PPP3R1, CNBP, TMEM208, PTPRK, CHI3L2, ZNF91, AKR7A3, PCDHA3, IL1A,
PHKG1, DUSP1, SUPT3H, RARA, AKIP1, DIO3, CD3D, CRIP1, GABRD, EN1, APBA1, KRT19, NFKB2, ZP2, RXRG, GINS4, STAT3, ART3, TRIB3, RAB30, PYCR3, IFNGR2, LBX1, RHBDL1, CER1,
COL9A1, COL13A1, PPID, DOC2A, CACNA1F, LTB4R, RIT2, HES1, RBFOX1, HEMK1, HSF4, MYO1C, CHRND, CRX, ARRB2, ANGPT2, MANBA, ERN1, CRTC1, SPHK1, SPEG, JUNB, RBX1, DOCK5, BMPR1B,
ECI1, NAA80, ATP4B, IL1RAPL1, C17orf75, SERPINB1, NREP, CABP2, CD44, NPPC, AARSD1, SLC9A2, ZFP36, TRIM2, CACNA1E, GGT1, VEGFA, ABAT, TLR6, S100A4, AMZ2, CPNE6, IL11, MTTP, OR10C1,
RRP7A, MRPS18B, HIVEP3, ZAP70, VASP, MAPKAPK5-AS1, SLC2A3, PMVK, TNFRSF4, PLVAP, HBB, EGLN3, VIPR2, TMEM204, CCIN, CA14, FRZB, MCPH1, NEUROD4, CPLANE2

Decreased expression (260):
SETD1B, NCAPD3, BACE1, CLDN10, NOL9, RPRD2, SNX19, SMARCA4, PPP2R1B, FRAT2, SLAMF1, AREL1, ARID4A, MTMR4, FOXJ2, HERC2, TBC1D2B, CHERP, CKAP5, ZNF211, KMT2A, STAU1, RAB22A, ICMT, BARD1,
PLAGL2, NCOA6, SMG7, WDR91, EVC, EED, PARP1, PRUNE1, ZCCHC14, EPOR, DEPDC1, ZNF318, GRAMD1C, UNC119B, PALS1, MAML1, CDK13, GIGYF2, DEFB1, SYNRG, BICRA, GSPT2, APPBP2, ACAD8, CLINT1,
MAP3K4, PEX11B, ZFP64, ARFGEF1, ST7, SIK2, MYCBP2, HERC1, UBE2Z, ABCC5, TAF4, PIK3R4, RBM12B, MON2, SRSF11, TCIM, WIPF2, CDK12, RNF4, POU2F1, PIK3R1, UCHL1, RBM23, NPAT, ZC3H14,
TM9SF2, LPGAT1, PRKDC, GOLGA8A, CABYR, SMNDC1, SRPRA, DOLK, CSTF3, OTUD3, SMARCC2, RBM25, CSE1L, ATMIN, TFCP2, AUTS2, YLPM1, TLE4, TBK1, AMBRA1, ZBED1, SLC9A6, XPO7, CHD8, TRAK2,
LRRC40, FOCAD, ATP6V1A, INTS8, EXD2, PPM1D, MRFAP1L1, HS3ST3A1, MPZL1, PPP2R2A, BAZ2B, ZNF443, SMARCA2, SEPTIN11, TGS1, GLDC, KAT6A, CCN3, NUP98, SECISBP2L, KHDRBS1, MAN2B2, RNF114, PABPC3, MAPK1IP1L,
ZNF304, LY75, MDN1, UBE4A, XPC, EIF4EBP2, VPS37C, EI24, KAT7, DHX57, PIGZ, DPF2, MTOR, ZNF592, SYNJ1, UBOX5, SKP2, SLC61A1, PI4KB, USP22, BLCAP, PSME3, PIK3CD, PSMC1, ADAR,
FNBP4, PHLPP1, MAEA, PDZD8, ZBTB14, ZNF175, U2SURP, HMGB3, ZFYVE26, ASF1B, ZCCHC24, FBXO9, CKAP2, ARHGAP19, MCCC1, KIF14, ZDHHC7, TTC23, FBXO34, ZMYM3, CREBBP, TIAL1, DYNLL1, AURKA, CPNE3,
STIMATE, MSANTD2, CPD, ZNF672, NOS1AP, PURA, NUP133, FOXO1, RABGAP1, WDR44, SUSD6, WAPL, ARNT, URGCP, ZCCHC2, TSPYL5, ASIC2, TRIM33, LAPTM4B, RAB2A, PIP4K2C, PIAS3, PGR, CEP350, BCOR,
SHROOM2, ABCC4, FAM193A, KIF2A, PNN, SASH1, ZBTB40, ZMPSTE24, PKD2, DNAJB12, ZNF217, PTDSS1, SEC24A, RAD54B, SLC6A2, ATG13, TSPYL4, SELP, YTHDF3, SUMO1, EDRF1, RCOR1, C2orf68, GPR143, OSBP,
ADNP, UBE4B, HECTD4, ST14, LTN1, TAF15, TPX2, UBXN2B, PKNOX1, DDX24, DTX4, ZNF512B, ACVR2B, FAM111A, GP1BA, GTF2I, NT5E, PIGN, RRP1B, IQCE, PIP5K1B, UTP3, HOXA1, LAMP3, R3HDM1,
PLEK, CTCF, NDUFA3, WDR26, USP24, DLGAP5, RPS3, E2F3, NUP62, AKAP7

Set: BRD-K14823121
